Fumaric acid_LS 180
Homo sapiens, Harmonizome dataset Tahoe Therapeutics Tahoe 100M Perturbation Atlas

Fumaric acid perturbation in LS 180 cell line (Tahoe Therapeutics)

Set type: drug perturbation
Association: gene-drug perturbation associations by differential expression of gene following drug perturbation
Measurement: gene expression by RNA-seq

Increased expression (100):
KRT8, PTMA, NDRG1, EEF2, GPRC5A, KRT18, CEMIP, EZR, VEGFA, FAM13A, LOC112694756, TMSB10, SLC2A1, TNS4, FLNB, SRRM2, FTH1, ANXA2, PGK1, TMSB4X, ESYT2, HNRNPA1, FAT1, CCNY, MYH9,
TNFRSF10B, ITGB4, RNF43, PLEC, ANKRD11, ACTN4, MLEC, RPL35A, ANXA11, EPHA2, DNM2, BHLHE40, ONECUT3, MDM2, ATP1B1, KLF3, NCOR2, NUMA1, GRB10, SEMA4B, MINK1, TRIO, WDR45B, SREBF2, MPRIP,
HNRNPA2B1, MGAT5, KDM3A, YWHAZ, RPL3, ITGA6, MED13L, DDIT4, CTBP2, PPARG, NR4A1, HSPD1, AGAP1, RREB1, PPP2R2A, EIF4B, LAMB3, RNF145, TNIP1, NONO, TBC1D22A, SF3B1, ARHGEF10L, ABHD2, AFDN,
CD9, MXD1, KDM4B, GPA33, GNPDA1, LMNA, NIBAN2, PTPRJ, GFPT1, P4HA1, RPL13A, CD46, PTPRR, FOSL1, NUP58, HRNR, PFKFB3, MSI2, LGALS4, HNRNPD, HNRNPU, RLF, BAIAP2L1, OGA, S100A14

Decreased expression (100):
GAPDH SLC12A2 RPS2 HSP90B1 CD55 MYO1E TPT1 UBC POTEF HSPA5 RPS27A AREG ITGA2 ZSWIM6 MBNL1 ZBTB20 VCL HSP90AA1 CD44 PDIA3 RAB10 TRIM2 USP53 VMP1 EXT1
ARL6IP1 DNAJC3 NEBL PDLIM5 GMDS EIF4G2 TUBB4B ASPH ANKHD1 PDIA4 SLC38A2 MBD5 CLTC ARL15 CALM2 NPM1 CCSER1 PAPOLA RPS23 PDZD8 POF1B FNDC3A FTL MUC17 ANKRD12
ASH1L TAX1BP1 BRD10 ATP5F1B MAGI3 DSG2 NIPBL PPP1CC CDK13 CATSPERB GOLGB1 PALLD MTDH RPL9 RPS15 FHIT MAP4 PARD3B NUCKS1 ITGB1 ROCK2 CALM1 PTPRB CCNI TAS2R14
FAF1 RPS5 TTC3 CEMIP2 PPP3CA ANTXR2 SELENOF EXOC6B SLCO1B3-SLCO1B7 RPS3 HERC4 AHI1 HMGA1 RBM25 SRRM1 STAU1 SSR1 EGFR N4BP2L2 ARFGEF3 UBR3 ACTR2 PRPF40A PDE4D TUBA1B
